Gene list: LJP006 HA1E 24H-A443654-0.12
Species: Homo sapiens
Database: Enrichr library LINCS L1000 Chem Pert
Set type: genes differentially expressed after treatment with a drug or compound
Resource: https://clue.io/

Up-regulated or higher (85):
ACACB, ADH1C, ALDH1A1, ANKRD36B, ATP9A, AZGP1, BCAP31, BCL11A, BDH2, CA2, CACNA1D, CCDC28A, CCND2, CD40, CDK11A, CDK5RAP3, CHERP, CHST1, CSNK1D, CXADR, CXCR4, CXXC1, DDX3Y, DGKZ, DUSP6,
DYNC1LI2, ELANE, FAM169A, FOXO4, GFUS, GLA, GSAP, GSDMB, HECA, HGS, HLA-DPA1, HSD17B11, HSPH1, IGHMBP2, IGL, IRS2, KCNJ2, KDM5D, KLHL24, LGALS4, LTF, MAFF, MAP7, METTL17, MYO6,
MZF1, NELL2, NRIP3, NTRK2, P4HTM, PCBP2, PCLO, PEG3, PILRB, PIP, PNPLA2, PPFIBP2, PRKACB, RAP1GAP2, RBM6, RDH5, RGCC, RNF128, RNF167, RTN1, SAT1, SCAND1, SCGB2A2, SDCBP, SELENOP,
SLC38A2, SPATA20, SST, SWAP70, TFF1, TKTL1, TNPO1, WDR7, ZMYM2, ZNF91

Down-regulated or lower (125):
ABCC4 ADGRG1 ANPEP ANXA6 ATP1B1 AVEN BAG2 BHLHE40 BIRC3 BNC2 CA12 CALU CCDC86 CCL2 CD47 CD58 CDH2 CFLAR CHST11 CHSY1 CLIC3 COL14A1 COL5A1 COL6A1 CSF2RB
CTSZ CXCL12 CYP1B1 DEGS1 DEPTOR DHCR24 DHCR7 DLC1 EFEMP1 EGF EGR3 EMP2 ENO1 ENPP2 EPHB2 FAM162A FZD6 GALNT10 GALNT2 GFPT2 GPER1 GPX3 GULP1 HAPLN1 HAS2
HLA-DQA1 HMGCS1 HOMER2 ICAM1 IDH2 IGFBP3 IGFBP5 IL32 IL6 IL6ST IMPA2 INSIG1 ITGB3 ITGB5 LAPTM4B LDLR LGR4 LIF LOXL1 LRRC17 LSS LTBP1 MAL MATN2 ME1
MFAP3L MGP MLLT11 MSMO1 NELL1 NFKBIA NLGN4X NME4 OLFML3 P4HA2 PALLD PDIA3 PDLIM2 PLAT PLOD2 PPBP PSAT1 PSIP1 PTGDS QKI QPRT RGS10 ROBO1 SAMSN1 SCARB1
SCNN1A SDC2 SEMA3C SFN SFRP1 SH3BP5 SKIC8 SLC24A3 SLC7A5 SMYD3 SNRNP25 SPATS2L SQLE SRPX STC1 SUMO3 TACSTD2 THBS1 TNFSF10 TPM1 TUBB2A VCAM1 VCAN VLDLR ZCCHC24
